Gene list: KIR3DL1
Species: Homo sapiens
Database: Harmonizome dataset LINCS L1000 CMAP CRISPR Knockout Consensus Signatures
Description: killer cell immunoglobulin-like receptor, three domains, long cytoplasmic tail, 1. Killer cell immunoglobulin-like receptors (KIRs) are transmembrane glycoproteins expressed by natural killer cells and subsets of T cells. The KIR genes are polymorphic and highly homologous and they are found in a cluster on chromosome 19q13.4 within the 1 Mb leukocyte receptor complex (LRC). The gene content of the KIR gene cluster varies among haplotypes, although several "framework" genes are found in all haplotypes (KIR3DL3, KIR3DP1, KIR3DL4, KIR3DL2). The KIR proteins are classified by the number of extracellular immunoglobulin domains (2D or 3D) and by whether they have a long (L) or short (S) cytoplasmic domain. KIR proteins with the long cytoplasmic domain transduce inhibitory signals upon ligand binding via an immune tyrosine-based inhibitory motif (ITIM), while KIR proteins with the short cytoplasmic domain lack the ITIM motif and instead associate with the TYRO protein tyrosine kinase binding protein to transduce activating signals. The ligands for several KIR proteins are subsets of HLA class I molecules; thus, KIR proteins are thought to play an important role in regulation of the immune response. [provided by RefSeq, Jul 2008] (NCBI Entrez Gene Database, 3811)
Link: https://ncbi.nlm.nih.gov/gene/3811
Set type: gene perturbation
Association: gene-gene associations by differential expression of gene A following perturbation of gene B
Measurement: gene expression by L1000 assay

Increased expression (248):
SSBP2, ADIRF, CLU, NFATC3, HOPX, ARHGAP29, DCLK1, MMP1, TPSAB1, CRIP2, CYB5A, MAP7, RRAGA, PLPP3, KANK2, DYNLL1, PTP4A2, FGFR3, RPA3, SCRG1, CXCL14, COL3A1, MT1M, PLK1, RAPSN,
TMT1A, CDKN2C, CDO1, CFH, IMPA2, CST6, COLEC12, DNAJA3, PDGFRA, ITM2A, TMEM100, CP, HMGN5, ABCD3, DPYSL2, COL6A3, SLIT2, CLEC3B, STAB1, CHI3L1, HGF, PPP1R3C, SDC2, CCNF, GRIA2,
AQP3, IGFBP4, RNASE1, LPAR1, PSD3, SLC37A4, MLF1, ERLIN1, TMEM47, AGR2, ENPP4, ERG, HMGB3, NPY1R, CTNNAL1, NUDT11, CCP110, PMP22, GJA1, PLEKHF2, AKR7A2, AKR1C1, COMT, TSPAN12, CRLF1,
NOTCH2, PTPN13, POLE2, GPM6B, SMC1A, HNRNPD, FBP1, BARD1, IGFBP1, SKIC2, EMP2, FRZB, MGLL, ENPP1, PTPRD, YTHDF1, AKR1C2, CRIP1, CENPX, FXYD1, ADGRF5, MT1E, GPM6A, SELENOP, KCND3,
ID1, MT1F, PRDX4, FOXD1, PUF60, ENO1, GLDC, CYP39A1, CD320, GSTA4, TFPI, HMGB1, CR2, SUV39H1, PTGDS, EXPH5, COL4A3, TCF4, PRDX2, NDUFB6, ACKR3, SYBU, SFTPB, MCM5, GAL,
XYLT1, SAP30, STK26, HMGB2, UGT2B28, CDKN2A, PITX3, ABCA3, TIMP4, ADK, TSPAN4, MPC2, PDGFC, ACAT2, GINS1, AHNAK2, APLNR, SLC29A1, USP7, NEIL3, LMO3, ARL6IP1, SPINK2, BRCA1, LORICRIN,
EMID1, ITPRID2, CPA3, TSPAN13, AGTR1, HSD11B1, TEX30, GEMIN4, LTBP1, SERPING1, KAZN, ARB2A, ATF1, WDR7, DYNC2H1, KIF20A, FGFR1, CUTC, GBE1, DLEU1, INSIG1, DPT, METRN, DCXR, GLOD4,
RCL1, TOB1, ANOS1, SFTPA2, AEBP1, RTN1, CYTL1, HSD17B2, MFHAS1, SHLD2, KRT10, EML3, NSD2, ARL3, GPSM2, LAMA5, DHX15, C1R, ITGA8, NTHL1, GPAA1, HNRNPA2B1, RHOBTB3, MATN2, FADS1,
SLC75A1, FBLN2, PLEC, NEK2, EPB41L4B, TSPAN7, CDCA4, SEH1L, LMNA, CHEK2, LRFN4, CD9, GAREM1, CYP3A4, HSD17B4, ESR1, ELN, SDF4, CCNB2, TMEM231, BTBD3, PRKDC, AHR, TSPYL5, KIF18B,
ATP1A2, LTBP4, PLTP, CPT1A, APOB, REEP1, DBF4, POLR2L, LCP1, EMP3, RASL12, FGL1, PTPRZ1, CTSK, MGP, TUBB4B, SPRY2, EFHC2, CDK1, BGN, MACROH2A1, ABCA8, COL2A1

Decreased expression (250):
CXCL8, PDZK1IP1, SGK1, TFF1, PAK1, CDKN1A, OXA1L, ATP6V1D, LY96, YPEL5, H2AC6, KLK10, HSPH1, LCN2, IFI16, EIF5A, PRAME, TCN1, SVIL, ZNF91, ADM, CEMIP, ISG20, GREB1, TIGAR,
ANXA3, PTK2, SERPINB2, PDE4B, SLC5A6, HSPA1A, TRIM22, SPRR3, LBH, AREG, IFI27, ANXA1, CRABP1, FOSB, THBS2, TNFAIP3, SIRPA, PSAP, GPNMB, IFIT3, KYNU, CEACAM1, MAL, TARBP1, STAT1,
IFIT1, CASP2, TIMM22, LGALS3BP, ZYX, CAPN3, COG7, SAMD9, GAB2, GOLGA8A, SHTN1, FOSL2, S100A7, KRT14, CAMK2N1, HCP5, OPTN, AIM2, CXCL11, BCL2A1, KLK11, IL1RN, SLC7A11, KRT13, PI3,
CLNS1A, IL32, ASAP1, EVI2A, ISG15, DEFB1, RGS10, HSPA6, RGCC, CCNG1, IVNS1ABP, CX3CR1, SLC6A14, LPAR6, CD200, GABARAPL1, RSL1D1, EIF2S3, TNFSF10, H2BC5, RTCA, IRF9, RTP4, IFI44, MVP,
RNF167, PLK2, LTB, GZMB, CASP10, AKAP8, FYB1, ATP6V0E1, GYPC, MX1, OAS2, PIK3CD, BAMBI, GDF15, ACP1, MCOLN1, SERPINB8, RASSF2, TNFSF4, HSPA4, MNDA, BEX4, NEU1, WIPI1, CXCL10,
ETHE1, P4HA2, ZNF652, ITGAM, CCNB1IP1, NOX4, GMPR2, ACTN1, KLHL24, DDIT4, WFDC2, H2BC21, TIPARP, ACTG2, KRT81, AAMDC, PPP1R15A, MKRN1, LETMD1, RNASET2, INHBA, ALG8, R3HDM4, WSB2, KDM3A,
GATA6, RNF125, TPM2, CD55, STX3, IL1R2, AP1S2, JAK1, SULT1C2, AKAP12, GPX1, PPP1R16B, EGR1, LAMP3, PTGER4, POLDIP2, RSAD2, IFIH1, SLC2A3, VSNL1, ZBED2, HEG1, SOD2, ANTXR1, IFITM3,
EIF3M, MYO5A, CLTB, DNAJB1, EEF1A2, CUX1, JUNB, RRM2, GSTP1, HERC6, GNLY, ASS1, SAT1, LZTS3, TMEM140, BTG2, SLC25A4, ARPC3, FOLR1, NEDD9, CD74, BSPRY, TP53I3, SULF1, PADI2,
IFI6, UBE2H, PEA15, CTSS, SLC47A1, RCAN1, JMJD6, SEMA3C, IGBP1, NUSAP1, TGFBR2, PTPRO, SLC12A2, NCF2, CD27, MFAP5, CA2, GABRA5, OSBPL10, ACP3, ALOX5AP, KPNA4, AKIRIN1, YIPF5, DAZAP2,
MYRF, CSTA, CSF2RA, IL27RA, FXR1, STXBP6, KDM5B, ROGDI, CXCL5, SLC12A8, FGD6, AP1G2, ABLIM1, TMEM268, CX3CL1, NLRP2, KCNJ15, NKG7, MEIS2, MLF2, CLEC2D, FCER1G, CXCL1, MAGEA3, THNSL2
